Organism: Homo sapiens
Source: Harmonizome dataset LINCS L1000 CMAP Signatures of Differentially Expressed Genes for Small Molecules
Set type: small molecule perturbation
Association: gene-small molecule associations by differential expression of gene following small molecule perturbation
Measurement: gene expression by L1000 assay

Increased expression (33):
ALCAM, CCDC85B, CEACAM5, CEACAM6, CLDN3, COMP, CYP1B1, DDIT4, ECM1, EGFR, FBP1, G6PD, GLRX, INHBA, LAMA3, LOX, MSMO1, MVP, ORMDL2, PLAU, RHOB, SCD, SERPINE1, SLC16A3, SLC1A1,
SPAG4, SPOCK1, STX1A, TRAF5, TRIB3, TRIM2, TXNIP, UCP2

Decreased expression (12):
1060P11.3 ATF1 BACE2 DDX21 EIF1AX EIF5 FCGBP NR4A2 PLK2 RRS1 SYNCRIP TFAM

Gene list: BRD-A07875874_Cilnidipine_PC3_24.0_h_10.0_um
